# CPC007 VCAP 6H-BRD-A06641369-10.0

Organism: Homo sapiens
Source: Enrichr library LINCS L1000 Chem Pert
Set type: genes differentially expressed after treatment with a drug or compound
Resource: https://clue.io/

Up-regulated or higher (44):
- BRD3OS (BRD3 opposite strand)
- DTX2 (deltex E3 ubiquitin ligase 2)
- HUNK (hormonally up-regulated Neu-associated kinase)
- NR4A2 (nuclear receptor subfamily 4 group A member 2)
- NPAS2 (neuronal PAS domain protein 2)
- ZFAND5 (zinc finger AN1-type containing 5)
- RPA1 (replication protein A1)
- RTN3 (reticulon 3)
- IQCH (IQ motif containing H)
- CYLC1 (cylicin 1)
- RREB1 (ras responsive element binding protein 1)
- NOX1 (NADPH oxidase 1)
- IL1R1 (interleukin 1 receptor type 1)
- EID1 (EP300 interacting inhibitor of differentiation 1)
- DTNB (dystrobrevin beta)
- HSPG2 (heparan sulfate proteoglycan 2)
- CFAP68 (cilia and flagella associated protein 68)
- BNIP3 (BCL2 interacting protein 3)
- HOOK2 (hook microtubule tethering protein 2)
- KLHL9 (kelch like family member 9)
- OR10J1 (olfactory receptor family 10 subfamily J member 1)
- IPO7 (importin 7)
- RIMS2 (regulating synaptic membrane exocytosis 2)
- LONP2 (lon peptidase 2, peroxisomal)
- IL16 (interleukin 16)
- NENF (neudesin neurotrophic factor)
- PRAMEF11 (PRAME family member 11)
- PLSCR2 (phospholipid scramblase 2)
- NPM1 (nucleophosmin 1)
- PHC1 (polyhomeotic homolog 1)
- PTPN21 (protein tyrosine phosphatase non-receptor type 21)
- IFT74 (intraflagellar transport 74)
- BMAL1 (basic helix-loop-helix ARNT like 1)
- PTPN13 (protein tyrosine phosphatase non-receptor type 13)
- SLC29A1 (solute carrier family 29 member 1 (Augustine blood group))
- HUS1 (HUS1 checkpoint clamp component)
- TNFAIP8 (TNF alpha induced protein 8)
- TAF6 (TATA-box binding protein associated factor 6)
- NPEPL1 (aminopeptidase like 1)
- PPP1R14B (protein phosphatase 1 regulatory inhibitor subunit 14B)
- TCF3 (transcription factor 3)
- ATP2B3 (ATPase plasma membrane Ca2+ transporting 3)
- CUL4B (cullin 4B)
- IL12A (interleukin 12A)

Down-regulated or lower (12):
BTF3, DNM1L, DBH, GNL3L, CEP97, RAI14, CYB5B, RSU1, CYP2A7, DLK2, DNAH3, CASKIN2
